Balsalazide (sodium hydrate)_A498
Homo sapiens, Harmonizome dataset Tahoe Therapeutics Tahoe 100M Perturbation Atlas

Balsalazide (sodium hydrate) perturbation in A498 cell line (Tahoe Therapeutics)

Set type: drug perturbation
Association: gene-drug perturbation associations by differential expression of gene following drug perturbation
Measurement: gene expression by RNA-seq

Increased expression (100):
FRMD4A, IGFBP3, NAV2, BHLHE40, KCNMA1, GPC6, TRIO, SMAD3, SPTBN1, SCD, FTH1, PALM2AKAP2, VEGFA, PLEC, SLC5A3, FAM13A, RNF213, ATP13A3, IMMP2L, IGFN1, COL5A1, COL4A2, KLF7, KIRREL3, GPC5,
DOCK5, EHBP1, HPCAL1, ABTB3, NDRG1, SFTPA2, ASAP1, APOL1, SOD2, CA12, ESYT2, AHNAK, TANC2, DAPK1, EIF4H, ITPR1, FMNL2, ITGA3, RAI14, MACF1, EEF1A1, FSTL1, TGM2, MINDY2, SLC4A4,
ANO6, LOXL2, LHFPL2, AUH, EFNA5, ARHGEF10, NEK6, UBE3C, ARHGAP21, BNC2, PRKCA, DOCK1, EXOC4, MYOF, HDLBP, KDM3A, MYH9, DIP2C, WDFY1, KANK1, NFE2L1, COL4A1, FRMD5, SEMA4B, TCF12,
PTK2, RUNX2, SLC22A3, HSPA8, CTBP2, FNIP1, ITPR3, OBSCN, FAM219A, ERRFI1, SEPTIN9, TNS1, C1D, GAD1, TMEM65, SLC35F5, ANKLE2, ZCCHC7, FAT1, SPIRE1, RABGAP1L, EGFR, DST, SAMD4A, TANC1

Decreased expression (100):
- FTL (ferritin light chain)
- VIM (vimentin)
- CXCL8 (C-X-C motif chemokine ligand 8)
- GAPDH (glyceraldehyde-3-phosphate dehydrogenase)
- TMSB10 (thymosin beta 10)
- CCL2 (C-C motif chemokine ligand 2)
- ZFP36L1 (ZFP36 like 1 zinc finger CCCH-type)
- PABPC1 (poly(A) binding protein cytoplasmic 1)
- B2M (beta-2-microglobulin)
- AKR1B1 (aldo-keto reductase family 1 member B)
- CSF1 (colony stimulating factor 1)
- HSP90AA1 (heat shock protein 90 alpha family class A member 1)
- PFN1 (profilin 1)
- ASPH (aspartate beta-hydroxylase)
- PTMA (prothymosin alpha)
- HSP90AB1 (heat shock protein 90 alpha family class B member 1)
- RPS6 (ribosomal protein S6)
- NUCKS1 (nuclear casein kinase and cyclin dependent kinase substrate 1)
- MT2A (metallothionein 2A)
- TXNRD1 (thioredoxin reductase 1)
- RPL23 (ribosomal protein L23)
- TOP2A (DNA topoisomerase II alpha)
- HSPB1 (heat shock protein family B (small) member 1)
- HNRNPA2B1 (heterogeneous nuclear ribonucleoprotein A2/B1)
- RPL35A (ribosomal protein L35a)
- RPS8 (ribosomal protein S8)
- SERPINE1 (serpin family E member 1)
- UBC (ubiquitin C)
- RTN4 (reticulon 4)
- HSPD1 (heat shock protein family D (Hsp60) member 1)
- RPLP2 (ribosomal protein lateral stalk subunit P2)
- MAP1B (microtubule associated protein 1B)
- PKM (pyruvate kinase M1/2)
- CBX3 (chromobox 3)
- ARL6IP1 (ARL6 interacting reticulophagy regulator 1)
- S100A10 (S100 calcium binding protein A10)
- PRRC2C (proline rich coiled-coil 2C)
- MARCKS (myristoylated alanine rich protein kinase C substrate)
- TUBA1B (tubulin alpha 1b)
- TPT1 (tumor protein, translationally-controlled 1)
- ACBD3 (acyl-CoA binding domain containing 3)
- RPS19 (ribosomal protein S19)
- CENPF (centromere protein F)
- RPL9 (ribosomal protein L9)
- MDM2 (MDM2 proto-oncogene)
- HLA-B (major histocompatibility complex, class I, B)
- G0S2 (G0/G1 switch 2)
- RPS5 (ribosomal protein S5)
- RPLP1 (ribosomal protein lateral stalk subunit P1)
- LITAF (lipopolysaccharide induced TNF factor)
- ATP1B1 (ATPase Na+/K+ transporting subunit beta 1)
- CD44 (CD44 molecule (IN blood group))
- POTEF (POTE ankyrin domain family member F)
- RPS24 (ribosomal protein S24)
- RPL12 (ribosomal protein L12)
- RPL19 (ribosomal protein L19)
- GLS2 (glutaminase 2)
- RPS13 (ribosomal protein S13)
- MGST1 (microsomal glutathione S-transferase 1)
- UGCG (UDP-glucose ceramide glucosyltransferase)
- RPS27A (ribosomal protein S27a)
- MYADM (myeloid associated differentiation marker)
- NFKBIA (NFKB inhibitor alpha)
- NOP58 (NOP58 ribonucleoprotein)
- NAP1L1 (nucleosome assembly protein 1 like 1)
- SON (SON DNA and RNA binding protein)
- SPARC (secreted protein acidic and cysteine rich)
- P4HB (prolyl 4-hydroxylase subunit beta)
- RPL8 (ribosomal protein L8)
- TPM4 (tropomyosin 4)
- TAGLN2 (transgelin 2)
- CYB5R3 (cytochrome b5 reductase 3)
- KTN1 (kinectin 1)
- SEPTIN7 (septin 7)
- DDIT4 (DNA damage inducible transcript 4)
- CALM2 (calmodulin 2)
- CXXC1 (CXXC finger protein 1)
- DSTN (destrin, actin depolymerizing factor)
- EIF1 (eukaryotic translation initiation factor 1)
- RPL34 (ribosomal protein L34)
- HMGB1 (high mobility group box 1)
- RPS12 (ribosomal protein S12)
- S100A6 (S100 calcium binding protein A6)
- GDF15 (growth differentiation factor 15)
- RPL31 (ribosomal protein L31)
- TAX1BP1 (Tax1 binding protein 1)
- H3-3B (H3.3 histone B)
- RPL26 (ribosomal protein L26)
- PLK2 (polo like kinase 2)
- CHCHD2 (coiled-coil-helix-coiled-coil-helix domain containing 2)
- EIF4A1 (eukaryotic translation initiation factor 4A1)
- NUCB2 (nucleobindin 2)
- UQCRB (ubiquinol-cytochrome c reductase binding protein)
- EIF5B (eukaryotic translation initiation factor 5B)
- RPS23 (ribosomal protein S23)
- NAMPT (nicotinamide phosphoribosyltransferase)
- RPL28 (ribosomal protein L28)
- JUN (Jun proto-oncogene, AP-1 transcription factor subunit)
- CCT6A (chaperonin containing TCP1 subunit 6A)
- RBM25 (RNA binding motif protein 25)
